Organism: Homo sapiens
Source: CM4AI KOLF21J CRISPRi Gene Perturbation Atlas, Harmonizome

Up-regulated genes (278):
HNRNPLL CNOT6 SAA1 OR52H1 TOPAZ1 KLLN MRC1 IL22RA1 CD8A RASAL3 CUL1 NKD2 PTGFR TEX9 COL4A2 FAM221B STRC HAL ABCA5 NAT16 MYO1A COX6A2 C16orf78 LMNTD1 HTRA4
SLC17A7 PI4K2B FAIM2 KRT78 MBOAT4 NUDCD1 MYCT1 UNC13C CYP2A13 SMYD1 KIAA2012 EIF3J PIGT SMYD5 OR7D2 LRRC31 CD34 MUC16 NEURL3 CPO RXFP2 KRT14 GZMM NDUFA10 CDK18
H3C6 ADGRE1 C9 AGO1 MS4A10 TBC1D32 GNGT2 MTTP CFAP107 LY6G6D TMEM86A VWA5B1 ARHGEF17 IL31RA SKOR1 PLCD4 SPATA46 ALLC PTGDR2 CEACAM21 MAPK6 SERTM2 LRPPRC SLFN11 GLT1D1
KNG1 TP53INP2 LRRTM1 AQP3 C8orf74 KCNRG TNS4 HES7 EPB42 GP5 MINDY4B PPP1R3A GPM6A SHD OR51I2 SELL ACO2 ROPN1L TACSTD2 RIPK3 SRGAP1 IDH2 CYP2J2 ZNF606 TRPM1
SLX1B BARX1 SHISA3 RD3 PTGER3 RNF122 ARF6 AIM2 TMEFF1 PKHD1L1 PIK3R2 ANGPTL4 ZC3H12D RTKN TBC1D10C SPACDR SNRPA1 HCRTR2 CD69 ERO1A NYX RDH16 HAPSTR2 PTPN20 ACTR3C
OR10A2 FAM187B KCNIP3 OLIG2 ZNF460 DYNAP MEIG1 CCDC9B DNAJB11 SMIM32 CSTL1 OXGR1 UCN CATSPERZ DCAF4L1 HGH1 DHRS9 FBXO45 ANKRD65 BMP5 TTLL2 LYRM7 HBG1 GP1BA GMPPB
CRYBB2 SCP2 CYLC2 SLC26A1 FPR2 RAB42 IRF8 MYOM2 PRR4 HUS1B SPDEF PDZRN4 SCGB1D1 PGA5 FGF4 TNFRSF9 GPHA2 SYNE3 KCNA5 DDX54 SLC6A7 RHOJ BEX2 CAPN15 TOP6BL
RASSF10 A1CF TNFSF4 CDKN2A SPINK4 FAM90A12 FGF6 LRRIQ4 INHBB SLAMF8 IP6K3 PUSL1 TLDC2 ACOT1 CASQ1 TBPL2 RBFOX1 SMOC1 SOWAHC BMP3 SKOR2 FOLR1 CFB MMP26 MORN5
PRSS54 CTSL PTPRH ICAM2 DNASE2B ALX4 GAL3ST2 NPIPB9 THEMIS2 ARG1 CXorf58 GLI1 CCDC141 CLN6 FXYD7 GABRR3 NUDT5 MUC5B TMPRSS11F SDHAF4 SERTM1 WNT8B LDLRAD2 ZIM2 PNN
SCRT1 RALBP1 CCNA2 HPX PRSS50 EPOR RAPSN MAP1LC3C GPR179 MAFF GBX2 FBXO39 SLC17A8 CARD9 ANKFY1 TNFSF8 APOF ABCC12 SPATA31H1 HLX NAT2 FAM153A NCR1 C11orf16 OPRM1
ACOT12 CCR9 FUT5 ZNF529 APTX PIWIL3 ABHD15 PXT1 EDNRA ACSM4 ZMYND15 LMX1A FCMR RBBP8NL WNT3A BATF CNR2 CHAD RP1L1 BRINP3 PANO1 PLGLB2 TAFA5 SERPINC1 PPP1R27
C1QTNF4 TTC7B ISG20

Silenced gene: COA6
